Rat thoracicaorta 6 months vs 28 months GDS3077 aging:123
Rattus norvegicus, Enrichr library Aging Perturbations from GEO

Study: GDS3077
Set type: genes differentially expressed between older and younger samples
Resource: http://www.ncbi.nlm.nih.gov/geo/

Up-regulated or higher (269):
Mgp, Akr1a1, Cxxc5, Ndufc2, Hspa1a, Rbpms, Rps7, Ctss, Gja5, Rpl8, Cd59b, Rcn3, Rps17, Fmod, Uchl1, Cst3, Hip1, Fau, Dapk3, Akr1b1, Atp1b1, Ywhah, Timp1, Itga8, Gnb2,
Rpn2, Mt1a, Ptpn21, Pls3, Slc6a6, Grn, Cfl1, H1f0, LOC687048, Rpl41, Snd1, Rps21, Rps19, Rps9, Pea15, Oat, RGD1562409, Pla2g2a, Idh1, Ppt1, Myl9, Myl12a, Lamp1, Nek7, Lamb2,
F2r, Rpl13a, Rpl10a, HBA1, Serpina3n, Igf2r, RT1-Cl, Slit3, Capn2, Gas6, Gpx3, Npy, Vim, Aprt, Cd74, Ube2g2, Rpl26, Rps12, Gpx1, Fgfr1, Nucb1, Pfn1, Ccng1, Speg, Plpp1,
Col15a1, Vamp3, Crip2, Rplp0, Scd, Rpl31, Ctsb, Cx3cl1, Alas2, Rps26, Hmgcs2, Itga7, Rps15, Aebp1, Pdlim1, Notch3, Vcam1, Rpl18a, Alpl, Gstp1, Plod3, Myl6, Csde1, Adgrl2, Calu,
Rpl17-ps1, Rps3a, RT1-A, Eef2, Serpine2, Dusp6, Bnip3l, Cd63, Aplp2, LOC100363434, Des, Ndrg4, Mt2, Calm1, Timp2, Becn1, Id3, Phldb1, Rps27l, B2m, Rps3, C1s, Gnai2, Lgals3bp, Pam,
Acvrl1, Cyb5r3, Rps8, Itga1, Tln1, Ctdsp1, C1r, Anxa6, Nudt4, Fstl1, Eef1g, Mfge8, Rps16, Arpc1b, Txnip, Wfdc1, Mafk, Rpl12l2, Fn1, Stk10, Rpl6, Sparcl1, mt-Co3, Loxl1, RT1-T24-4,
P2rx1, Ciao2b, Rpl32l3, Scamp2, Actb, Pln, Myl12b, Ifitm3, Pitpnb, Ltbp2, Pxn, Plod2, Ptgis, Tuba1a, Use1, Pgm5, Rpsa, RT1-CE15, Gyg1, Pf4, Mmp23, Tmem47, Arhgap1, Csrp1, Foxs1,
Rack1, Pdia6, Rpl35, Myl6b, Ddx39a, Eef2k, Rpl15, Ucp2, Id2, Crtap, Tprg1l, Rpl7a, Hspb2, Nxf1, Tcn2, Rpl12, Actn4, Fxyd1, Hbb-b1, Acta2, Rps18, Junb, Rpl9, Map1lc3a,
Sptan1, Fbln5, Mapk3, Itgb1, Rpl10, Tmsb4x, Inf2, Morf4l2, Capns1, Aqp1, Rps23, S100a4, Lbp, Cpq, Rhoc, Psmb1, Tuba1c, Tgfb1, Chn2, Cspg4, Ptma, Cd151, P4hb, Sod3, Tspo,
Npr1, Rpl11, Serinc3, Ubc, Ctbs, Bmp6, Rpl29, Rabac1, Cpt1a, RT1-CE16, Jup, Spp1, Rpl19, Rrad, Spint2, Ptms, Cpe, Clu, Tcta, Mup4l1, Rps10, Cfb, mt-Nd4, Sncg, Rplp2,
Atp6v0c, Rasl11b, Prkcd, Csrp2, Ptgs1, Tagln, Psmd2, Rab11fip3, Nupr1, Npr2, Cd9, mt-Atp6, Postn, Lxn, Bgn, Prnp, Gaa, Fblim1, Comp, Pabpc4

Down-regulated or lower (330):
Pdk2, Pdhb, Cbx1, Col1a1, Zfand6, Selenop, Grifin, Hadha, Ppp2r5a, Hsd17b12, Acy1, Eif4ebp1, Alad, Ech1, Sdha, Cyc1, Map1lc3b, Aifm2, Eef1a1, Atp5f1a, Ndufb4, Adissp, Slc25a5, Rgcc, LOC361942,
Cnbp, Gapdh, Psmb4, LOC257642, Ywhae, Nme2, Ftl1, Cav1, Pkm, Cd36, Omd, Hnrnpa2b1, Ndufa6, Atp5pd, Gnas, Acat1, Pitpna, Eif4g2, Rpl36, Mdh2, Ndufb3, LOC501503, Mpc1, Ccn1, Cat,
Atp1b3, Tmem79, Cxcl14, Pgap2, Btg2, Col1a2, Or10al4c, Atp5f1c, Ndufb5, Cycs, Pygl, Gstm7, Cpt2, Bckdhb, Ndrg2, Fasn, Ndufv3, Timm23, Ppp2ca, Pck1, Insig1, Tpt1, Smim12, Slc27a1, Ndufv2,
Tpm1, Vps4a, Nrp1, Xpnpep1, Coxfa4, Echs1, Glul, Acly, Sh2b2, Impa2, Cald1, Ndufs7, Lox, Rps11, LOC499182, Hspa8, Hnrnpf, Acat2, Ndufb6, LOC499355, Pgam1, Adrb3, Psma3, Ppp1cc, Mtch2,
Sod1, Ldhb, Inpp5d, Asb2, Mgll, Hsp90aa1, Ndufc1, Cox7b, Ndufb10, Hprt1, Crp, Acadvl, Ndufs8, Srpx, Aifm1, Bsg, Slc2a4, Acadl, LOC100362110, Akr7a2, Col5a2, Eci1, Ctbp1, Agt, Nexn,
Cox6b1, Cidea, Pex19, Tecr, Naca, Cd36l1, Etfa, Hspe1, Thrsp, Ppif, Slc25a51, Fh, Etfdh, Chkb, Cnn1, mt-Co2, Tmbim6, Suclg1, Crispld2, P4ha1, Mecr, HNRNPA3-PS1, Acta1, Fabp4, Slc16a1,
Fmo1, Eno1, Ptp4a1, Sdcbp, Cox4i1, Arf1, Prdx3, Pdlim3, Rps15a, Hspd1, Cox5b, Xdh, Dlat, G6pd, Svil, Lipe, Hibadh, mt-Nd5, Aqp7, Rpl19l4, Col4a5, Grpel1, Sh3kbp1, Tnfrsf11b, Fmc1,
Cluh, Psap, Acsl5, Cox5a, Cs, Atp1a2, Cd81, Txn2, Rpl30, Pcyt2, Mif, Cdo1, Idh2, Ucp1, Hsph1, Hk2, Nfkbia, Ndufa3, Cpt1b, Rps27a, Gpd2, Mycbp2, Pdk4, Errfi1, Atp5f1e,
Serinc1, Pex6, Sik2, Rps29, Fabp5, Hsd17b4, Atp5f1b, Phb2, Ybx1, Ndufb8, Acsl1, LOC100361879, Uqcrc2, Prkar2b, Acads, mt-Cytb, C4b, Canx, Cebpb, Slc22a3, Actc1, Hadhb, Rps4x, Slc25a20, Dbi,
mt-Nd2, Tpi1, Cox8a, Auh, Ndufs6, Cox6a1, Rps6, Fabp3, Lgals3, Acadm, Slc4a4, Ndufs5, Ddx3x, Ndufab1, Gstm5, Ldha, Col3a1, S100a10, Ctsd, Gpx4, Tkt, Aco1, Odc1, Dgat1, Me1,
Dynll1, Aldh7a1, Pgk1, Atp5pb, Ahnak, Prdx1, Pparg, Atp5po, Gmpr, Hbbl1, Eln, Taldo1, mt-Co1, Idh3g, Pmepa1, Serpinh1, Timm17a, Cyb5a, Slc25a1, Cox7a2, Dlst, Cox8b, Picalm, Hspb1, Hnrnpk,
Rab10, Ces1d, Lamc1, Aldoa, Dcn, Acox1, Schip1, Acaa2, mt-Nd1, Uqcrfs1, Atp5f1d, Rpl5, Mgst1, Plaat3, Ndufs4, Gpd1, Ndufb11, Gde1, Pomp, Coa5, Tmsb10, LOC100366233, Pdha1, Ndufb9, Hsp90ab1,
Gys2, Taf10, Dusp1, Lpl, Mdh1, G0s2, Cryab, Uqcr11, Hspa9, Jun, Cfd, Ndufa5, Ndufa8, Pc, Egr1, Eif4e2, Sparc, Decr1, Ywhag, Sod2, Ndufa9, Rbp4, Anxa5, Ubb, Apmap,
Ndufb2, Tufm, Actg1, Plin2, Zfp36
